# TRB Stimulation ( β-chain (aVβ5) antibody) mouse GSE1448 sample 1756

Organism: Mus musculus
Source: Enrichr library Gene Perturbations from GEO
Set type: genes differentially expressed after knockdown, knockout, mutation or overexpression of the named gene
Resource: http://www.ncbi.nlm.nih.gov/geo/

Up-regulated or higher (311):
Atp1b3, Atp5f1e, Erh, Actr3, Pomp, Bmi1, Nrip1, Taf9-ps, Tox4, Hnrnpa2b1, A630038E17Rik, Mfge8, Coro1a, Tram1, Med24, Trp53, Irf1, B4galnt1, Itgb2, Jarid2, Anp32e, H2-K1, Psme1, Hnrnpd, Hmgn1,
Rnaset2a, Hsp90b1, Rpa1, Aldoa, Actb, Mdh2, Ago2, Ptpn1, Il6st, Ephx1, Itpkb, Lonp2, Slc35b1, Atp5if1, Cfl1, Eef1a1, Egr1, Laptm5, Irgm1, Chtf8, Hspa5, Arf1, Cyth1, Rpsa-ps10, Pabpc1,
Cltc, Fkbp8, Nr4a1, Sft2d1, Calm1, Or1j21, Slc29a1, Hsp90aa1, Rpl28, Lef1, Frat2, Ptprcap, Zap70, Dusp2, St13, Ndufv1, Mapkapk2, Pld3, Ywhah, H2-D1, Trav9d-3, Sod1, Zfand5, Gm10845, Tpm4,
Eno1b, Ndufb2, Ociad1, H2-Q7, Zfp36l2, Arhgdia, Gnas, Psmb10, Arpc2, Lta4h, Rbbp7, Eif4a3, Ndfip1, Kcnn4, Bud31, Pnp, Nfkbia, Ifi27, Dnaja1, Dynll1, H2az1, Cmip, Hcls1, Pitpnc1, Cdk4,
Tmem160, AW112010, Pfkp, Pdcd1, Snhg6, Sun2, Hprt1, Arl6ip1, Laptm4a, Cd99, Ndufb7, Irgm2, Arf4, Tuba1b, Cox6a1, Irf9, Psmb9, Morf4l2, Tuba1c, Arpc3, Cd3e, Rnf10, Vasp, Sumo1, Gata3,
B2m, Per1, Timm17b, Brd4, Igkj1, Tmsb4x, Slc3a2, Ldha, Eif3d, Stat5a, Zfp362, Vps72, Cd6, Mknk2, Park7, Cd3g, Pigx, Mthfs, Ifi47, Tmsb10, Nucleolin, Chd4, Atp5f1c, Dxo, Ier2,
Gbp2, Cd5, Psmb8, Actg1, Tkt, Rpl34, Dipk2a, Midn, Shisa5, Nab2, Fscn1, Iapp, Ppia, Mrpl52, Mogs, Rpl6, Marcksl1, Igtp, S100a10, Capn1, Mdfic, Basp1, Wdr1, Gng5, Psma2,
Tgtp1, Ubc, Sec61g, Hspa8, Eno3, Ubb, Anp32b, Arf5, Gm15772, Snx3, Cd37, Sat1, Gbp7, Rhog, Tapbp, Tubb5, Cd53, Thumpd1, Retreg1, Naxe, Cd24a, Rps2, LOC665506, Hspd1, Cnn2,
Smc4, Sox4, Gnpnat1, Rps23, Prkcsh, Psme2, Ndufs6, Nudt3, Plgrkt, Hdac1, Psma7, Rpl22l1, Mapk6, Rela, Tgfb1, Nomo1, Ybx1, Hsph1, Cops6, Lrp10, Nfkb1, Cbfb, Ywhaz, Stat1, Hif1a,
Lysmd2, Cog6, Nfatc1, Ndufa5, Ddx39b, Icos, Dcaf12, Tuba1a, Ap2m1, Gnai3, Uqcrq, Septin7, Tle3, Brk1, Etnk1, Erdr1x, Cd27, Jak1, Egr2, Rab5c, Ptma, Gbp3, Sec61a1, Junb, Itm2a,
Fbl, Sh2d2a, Psat1, Psma4, Lamp1, Eif3c, Psma3, Mir686, Jpt1, Stk40, Rgs3, Ran, Rpl41, Eif1b, Ppdpf, Eeig1, Twf2, Cd28, Cpt1a, AIM1, Mir142hg, LOC381765, Sidt2, Gm11847, Psmb3,
Msn, Zfp36l1, Rpl10, Cd2, Rap1gds1, Trim59, Zfpm1, Stmn1, Apex1, Ifi211, Ssrp1, Trim28, Csnk1g2, Rgs10, Aco2, Prkar1a, Elovl5, Prkch, Prpf8, Akt2, Tmc6, Gstp1, Aamp, Prdx1, Stat6,
Arhgdib, Gapdh, Copa, Psmb6, Fyn, Ftl1-ps2, Pdk3, Trappc4, Myh9, Snrpg, Hsp90ab1

Down-regulated or lower (289):
Socs1 Rps6 Rpl10a Cd4 Cnot2 Ptpre Ackr2 Rack1 Pim1 H3f3b Arhgap45 Rad21 Lipa Idh2 Rtn3 Rps19 Cd47 Atp13a3 Rpl23a Pappa Ighm Lck Cldn4 Adcy6 Gtf2h4
Stag2 Cd8a Fbln2 Cyb5a H2-T3 Ccnd3 Rxrb Gmfg Xbp1 Acss1 Kdm3b H1f0 Anxa5 Ube2l3 Eif3m Arl4c Rpl5 Rgs14 Pcbp2 Rabac1 Txnip Smad4 Hdac7 Bcl2l1 Ctsl
Tnfaip8 Myl12b Ccnl2 Sit1 Rpl21 Ssbp2 Tmem131 Fth1 Bach1 Xist Tle5 Btg1 Uqcrc2 Itgb1 Il16 Bcat2 Endou Rps7 Nfatc3 Nherf1 Mef2a H2-T11-ps Mogat1 Rhoh Csrp1
Rgcc Prkd2 Saraf Rpl37 Txn1 Nsg2 Ddx3x Paip2 Ppp1r14b Rps4x Nr4a3 Ypel3 Abcc5 Abcg1 Wdr81 H2ac6 P2rx1 Tmem123 Cd164 Epb41l4aos Apbb1ip Mrpl24 Pdk1 Npm1 Rps3
Fkbp1a Rpl19 Trpc4ap Ap3s1 Rplp1 Ccng2 Hk1 Rbm39 Sesn1 Rps27a Rps27rt Marchf7 Satb1 H2-T18 Rpl37a Fam107b Rpl7a Anxa2 Mtch1 Plekhb2 Trim11 Gnai2 Nek7 Dntt Prkcb
Tomm7 Acaa2 Rasa3 Atg12 Ddx5 Entrep3 Plxnd1 Inpp5k Pdpk1 Itm2b Rsrp1 Ctnnb1 Crip1 Epc1 Dctn5 Ptms Hp1bp3 Ythdc1 Cyba Tbxa2r Ppp1r21 Rag2 Dgka Tprg1l Slfn2
Surf4 Rab18 Ezr Cdca7 Rps5 Mprip Cd8b1 GM19286 Dnajc15 Sema4d Anapc16 Rnasek Fxyd5 Brox Eif1 Cdc42se2 Hmgb1 U2af2 Serinc3 H6pd Itpk1 Ankrd10 Rps16-ps2 Rnf145 Rorc
Rplp0 Rps26 Oga Eci2 Clk1 Grk2 Zfp644 Kif20b Tcf12 Agtrap Smarca4 Degs1 Atp5f1a Ly6e Selplg Hsd17b11 Rac2 Rbm3 H2az2 Haus3 Rpl36 Ppp2r5a Pla2g12a Znrf1 Lsp1
Rps24 Ubl5 Morf4l1 Zc3h14 Cerk Hpcal1 Srsf5 Cd52 Usp7 Dck Cyfip2 Mbnl1 Smarcd2 LOC674800 Stx6 Mns1 Isoc1 Rpl13 Marcks Tcf7 Rdx Cdkn2d Ly6d Rpa3 Lcp2
Acadm Stk10 Tspo LOC100044627 Rpl18 Mxd4 Bpnt2 H2-T22 Btg2 Pdha1 Hacl2 Emp1 Clk3 Tab2 Fam117a Dnajc7 Usp3 Mbtps1 H2af-ps2 Eif4a2 Itk Rps28 Jund Xrcc6 Rps3a1
Tubb2a Xpr1 Dnaaf10 Gsk3a Gm6570 Arid2 Eif5 Plp2 Tubb3 Pip4k2a Snx6 Cd1d2 Hibadh Rps11 Ldhb Ddx17 Thy1 Lbr Tmem234 Ets2 Rpl7 1700097N02Rik Dnai4 Mef2d Ctsd
Anapc5 Maf1 Sp3 Spata13 Atl2 Rmnd5a Epb41 Npc2 Capn3 Zfand6 Akirin2 Ifngr1 Emp3 Rag1

Study: GSE1448
